GSE149468 Fasting-2h Mm Poster-SubcutWAT
Homo sapiens, Enrichr library Diabetes Perturbations GEO 2022

Study: GSE149468
Set type: genes differentially expressed in disease samples or models against controls
Resource: https://appyters.maayanlab.cloud/#/Gene_Expression_T2D_Signatures

Down-regulated or lower (138):
ABCA13, ACOD1, ACTA1, ACTC1, ACTN3, ADAMTS3, ADGRF3, ADNP, ADORA3, ALOX15, ALPK2, AMPD1, ANKRD34A, ANKRD66, ANKRD7, ASB15, ATP2A1, ATP7B, BEST1, CACNA1S, CASQ1, CASR, CCDC190, CCR3, CD300LF,
CD5L, CDA, CDH3, CEMIP, CHAD, CKM, CLEC4D, CLEC4E, CLIC3, CNTD1, COL24A1, CRACR2A, CSF3, CSMD3, CXCL5, DHRS7C, DNAH2, DOK5, EGR3, ENTPD3, EREG, ERICH2, F12, F5, FCRLB,
FFAR3, FGF23, FGF5, FOXN1, FRZB, FTCD, GNG4, GP5, GPR39, GREB1, GSG1L, HSPB3, IL1B, IL33, JPH2, KCNG3, KRT75, LBX1, LCAT, LDHAL6B, LHFPL5, LIPG, LIPH, LRAT, LRRC14B,
LRRC30, LSMEM1, MAFA, MAP3K19, MEFV, MYBPC2, MYBPH, MYH4, MYLK4, MYO18B, MYOD1, NEK11, NLRP12, OAS2, OBSCN, P2RX2, PCDHAC2, PCDHGA11, PCSK9, PKD1L2, POPDC1, POU4F1, PPM1N, PVALB, PYGM,
RPS12, RYR1, S100A8, S100A9, SCN4A, SELP, SERINC2, SHCBP1L, SLC27A5, SLC45A1, SLC8A1, SLC9A4, SLPI, SMYD1, SNX29, SYNC, TBX20, TCP11, THBS1, TLR8, TLR9, TM4SF20, TMEM151B, TPSAB1, TRIM43B,
TRIM55, TUBB1, UGT1A8, UNC5D, UNC79, VDR, VSIG1, VSX2, VWA7, WNK2, YIPF7, ZGLP1, ZSCAN10
